CPC006 JHUEM2 6H-vorinostat-10.0
Homo sapiens, Enrichr library LINCS L1000 Chem Pert

Set type: genes differentially expressed after treatment with a drug or compound
Resource: https://clue.io/

Up-regulated or higher (108):
SLC26A1, BAP1, ZNF821, ALDH7A1, SHTN1, PLK1, MIF, CD93, GABRP, FOSL2, CD8B, ZNF91, CCNA1, KAT2B, ITGA7, WWC2, C1QA, NPM1, CALCRL, SYNRG, IDS, HSPG2, RASA1, LAMB4, ITPK1,
CLEC1B, MEAK7, ADGRL4, IL17RC, NPTN, F7, DSN1, ALDH9A1, EPHA3, CCKBR, HTR3A, IGFBP2, ACKR4, CDKN2A, TADA3, CRH, ATXN2L, DAG1, C1QB, EPS8L1, ACADL, AQP1, IGFBP1, WASHC3, ALG8,
GNAS, STX1A, CTBP2, AMDHD2, CCDC144A, PMAIP1, CYLC1, B9D1, ZXDB, CCND2, MBNL1, OPRM1, KIF18B, TCF12, BNIP3, ITGA2B, MARS1, RREB1, CFH, TMT1A, ITM2B, MARCHF1, AKAP13, GAPVD1, NFIB,
PLS1, APLP1, DNTTIP2, TDRD3, PDIA6, CCNA2, STUM, NRG1, FERMT2, ZNF862, CREBL2, APEH, TRIM2, GHR, COPZ2, TJP1, APLNR, CLEC16A, PROS1, DPF2, AKR1C2, XK, SMYD3, LRTM1, BAX,
AAK1, DR1, DKK3, ITSN1, AGL, BRD3OS, ATOSB, ITCH

Down-regulated or lower (65):
- AASDHPPT (aminoadipate-semialdehyde dehydrogenase-phosphopantetheinyl transferase)
- ACYP2 (acylphosphatase 2)
- ADRB3 (adrenoceptor beta 3)
- AP3D1 (adaptor related protein complex 3 subunit delta 1)
- AQP9 (aquaporin 9)
- ARHGAP25 (Rho GTPase activating protein 25)
- ARHGAP32 (Rho GTPase activating protein 32)
- ARHGAP33 (Rho GTPase activating protein 33)
- B3GAT3 (beta-1,3-glucuronyltransferase 3)
- BCR (BCR activator of RhoGEF and GTPase)
- CACNA1I (calcium voltage-gated channel subunit alpha1 I)
- CASP6 (caspase 6)
- CCDC170 (coiled-coil domain containing 170)
- CCHCR1 (coiled-coil alpha-helical rod protein 1)
- CCNT2 (cyclin T2)
- CD63 (CD63 molecule)
- CDH2 (cadherin 2)
- CHIC2 (cysteine rich hydrophobic domain 2)
- CLEC7A (C-type lectin domain containing 7A)
- CLOCK (clock circadian regulator)
- CORT (cortistatin)
- CR2 (complement C3d receptor 2)
- CRYZ (crystallin zeta)
- CTNND1 (catenin delta 1)
- CYP1A1 (cytochrome P450 family 1 subfamily A member 1)
- CYP2A7P1 (cytochrome P450 family 2 subfamily A member 7 pseudogene 1)
- DAXX (death domain associated protein)
- DENR (density regulated re-initiation and release factor)
- DHRS2 (dehydrogenase/reductase 2)
- DMAC2L (distal membrane arm assembly component 2 like)
- DNAAF2 (dynein axonemal assembly factor 2)
- DOCK6 (dedicator of cytokinesis 6)
- EHD1 (EH domain containing 1)
- EIF1AX (eukaryotic translation initiation factor 1A X-linked)
- EIF3M (eukaryotic translation initiation factor 3 subunit M)
- EIF5A (eukaryotic translation initiation factor 5A)
- ELAC2 (elaC ribonuclease Z 2)
- ENTPD1 (ectonucleoside triphosphate diphosphohydrolase 1)
- ERG28 (ergosterol biosynthesis 28 homolog)
- EYA2 (EYA transcriptional coactivator and phosphatase 2)
- FAM163A (family with sequence similarity 163 member A)
- FAM32A (family with sequence similarity 32 member A)
- GAA (alpha glucosidase)
- GAPDH (glyceraldehyde-3-phosphate dehydrogenase)
- GBX1 (gastrulation brain homeobox 1)
- HBB (hemoglobin subunit beta)
- HRC (histidine rich calcium binding protein)
- IL1A (interleukin 1 alpha)
- LRPAP1 (LDL receptor related protein associated protein 1)
- METRN (meteorin, glial cell differentiation regulator)
- MTFR1 (mitochondrial fission regulator 1)
- NCK2 (NCK adaptor protein 2)
- NR1H2 (nuclear receptor subfamily 1 group H member 2)
- OXA1L (OXA1L mitochondrial inner membrane insertase)
- PFKL (phosphofructokinase, liver type)
- PRR15L (proline rich 15 like)
- PSMD10 (proteasome 26S subunit, non-ATPase 10)
- PYGL (glycogen phosphorylase L)
- RAB3GAP1 (RAB3 GTPase activating protein catalytic subunit 1)
- RAE1 (ribonucleic acid export 1)
- RFX5 (regulatory factor X5)
- SKP1 (S-phase kinase associated protein 1)
- TSEN2 (tRNA splicing endonuclease subunit 2)
- TUBB6 (tubulin beta 6 class V)
- ZRSR2 (zinc finger CCCH-type, RNA binding motif and serine/arginine rich 2)
